# Myc myc +/- vs. WT mouse GSE55272 sample 1824

Organism: Mus musculus
Source: Enrichr library Gene Perturbations from GEO
Set type: genes differentially expressed after knockdown, knockout, mutation or overexpression of the named gene
Resource: http://www.ncbi.nlm.nih.gov/geo/

Up-regulated or higher (183):
Pah, Atp1b1, Slc30a2, Cyp2j5, Cyp3a25, Xirp1, Cyfip2, Itih1, Padi2, Cpn1, Fabp1, Tppp3, Ctxn3, Spink11, Bhmt2, Cyp2d11, Svs5, Mup6, Cimap1d, Angptl7, Aldh1a2, Itih4, Mug3-ps, Apoh, Or5m11b,
Fgf6, Cyp2c67, Cpb2, Mup20, Or2ak7, Slco1b2, Myoz2, Abcb11, Ttr, Acot1, Apoa2, Fbp1, Hamp, Klhl30, Apol7c, Serpina6, BC048679, Ugt2b1, Sap30, Lynx1, Mela, Xlr3b, Igkv10-96, Otud1, Lmod2,
Apoa1, Myl3, Cyp4a12a, Kcnk18, Erv3, Dok5, Sertad4, Chst7, Tecrl, Musk, Ces1c, Hpd, Vmn2r1, Bdh1, Nr5a2, Lrrn1, Apob, Tdo2, Htra4, Or4k48, Mir675, Kng1, Cyp4a12b, Ambp, Akr1c6,
Cyp2c70, Pzp2, Arg1, Ahsg, Fgg, Pdk4, Fzd9, Sbk2, Hpx, Tnmd, Gm5089, Igkv6-15, Tat, Cyp3a44, Cyp2c69, Tnnc1, Pcp4l1, Alb, Serpina1b, Chad, Rcan2, Rrad, Lrrc52, Mug1, Semg1,
Rdh7, Ces1g, Enah, Spp1, Cyp2c50, Hspb7, Csrp3, Fhl1, Pvt1, Sbpl, Prnd, Pla2g5, C4bp, Bhmt, Zfp268, Esrrg, Cyp2c29, Pde7a, Unc5cl, Zfp352, Itih2, Tnni1, H19, Cyp2d26, Serpinc1,
Zfp986, Ldhb, Ntmt2, Ces3a, Crp, Mat1a, Fgb, Serpina10, Hsd3b5, Adprhl1, Tnfrsf12a, Myl2, Lgi1, Myom3, Necab1, Abcc2, Ankrd2, AI747448, Neto2, Hgd, Gc, Plppr1, Odc1, Sostdc1, Dusp18,
Ptx4, Cyp4a14, Cps1, Trim63, Cfi, Serpina1d, Slc15a5, Cyp3a11, Ugt2b34, Hcn1, Plg, Igk-V28, Dnaja4, Ttc9, Agbl1, Hamp2, Nat8f2, Map3k7cl, Saa4, Slc10a1, Or6c66b, Cyp1a2, Ccn2, Apoc3, LOC433053,
Prss55, Serpina1c, C8b, Cdhr5, Lmcd1, Aldob, Cyp4a32, Smtnl1

Down-regulated or lower (417):
4930578G10Rik, 4931406H21Rik, A530016L24Rik, A530053G22Rik, Aacs, Abcd2, Acaca, Ackr1, Ackr5, Acly, Aco1, Acp5, Acsm3, Acsm5, Acss3, Acvr1c, Adam12, Adamts12, Adamts9, Adck1, Adcy5, Adgre1, Adig, Adipoq, Adrb2,
Adrb3, Adtrp, Agmo, Agpat2, AI607873, Aifm2, Ak2, Alcam, Aldh1a7, Aldh1l1, Aldh3b2, Aldh3b3, Aldh9a1, Angptl4, Aoah, Aoc3, Apcdd1, Apmap, Apobec1, Apoc1, Apoe, Por, Arhgef12, Arxes1, Arxes2,
Asns, Atp6v0d2, Awat1, B3galnt1, B3galt2, BC026585, BC034902, Bche, Bkgd, Bscl2, Btg1, Btnl9, C1qa, C1qb, C1qc, C2, C3, C4a, C4b, C5ar1, Ca13, Ca5b, Ccdc80, Ccl5, Ccl6,
Ccl8, Ccr2, Ccr5, Cd1d1, Cd209e, Cd209f, Cd302, Cd68, Cdkn2c, Cdo1, Cdsn, Cebpa, Cenpl, Ces1d, Ces1f, Ces2g, Cfb, Cfd, Cfp, Chdh, Chst1, Chst11, Cidea, Cidec, Cimap1c,
Cish, Clec10a, Clec12a, Clec4a1, Clec4a2, Clec4a3, Clec4b1, Clec7a, Clmn, Cox6a1, Coxfa4l3, Cp, Csf2rb, Csf2rb2, Ctss, Cxcl13, Cxcl9, Cxcr2, Cyb5a, Cybb, Cyp2e1, Cyp2f2, Defb6, Dgat1, Dhx58,
Dkk3, Dock11, Dock2, Dram1, Eci3, Efna5, Elovl3, Elovl4, Enpep, Enpp2, Epb41l1, Ephx2, Fabp4, Fah, Fam13a, Fasn, Fcer1a, Fcer1g, Fcgr1, Fcgr2b, Fcgr3, Fcgr4, Fcrl2, Ffar2, Ffar4,
Fgf10, Flacc1, Folr2, Foxred2, Fyb1, G530011O06Rik, G6pd2, G6pdx, Gdap10, Gjb3, Glb1l2, Gm10484, Gm12250, Gm2a, Gm3892, Gm3893, Gm5859, Gnai1, Gpat3, Gpnmb, Gsta3, Gstz1, Gys2, H2-Aa, H2-Ab1,
H2-L, H2-M9, H2ac15, Hacd2, Hcar1, Hcar2, Heph, Hmgn3, Hoxc8, Hp, Hpse, Hsd17b12, Idh1, Ifi205, Ifi208, Ifi209, Ifi211, Ifi27l2a, Ifitm6, Ifna13, Igf1, Igfals, Ighg3, Ighv3-6, Igkj1,
Igkv1-135, Igkv4-91, Igkv5-43, Igkv6-20, Igkv8-19, Igkv9-120, Iigp1c, Il1rl2, Insig1, Irf4, Irs3, Itgam, Kcnip4, Kcnj15, Mpp1, Klb, Klhdc7a, Klhl2, Klrb1b, Krt17, Krt79, Laptm5, Lgals12, Lgals3bp, Lipe,
Tbx1, Lrg1, Lrp3, Lrrc8d, Ltc4s, Ly86, Lyz1, Mafb, Mal2, Map7d3, Mc2r, Mfng, Mgl2, Mgst1, Mir223, Mir350, Mir505, Mir687, Mirlet7c-1, Mmd, Mmp19, Mmp3, Mogat1, Mpeg1, Mrap,
Mrc1, Ms4a4a, Ms4a6b, Ms4a6c, Ms4a6d, Ms4a7, Nat8l, Negr1, Ngp, Nnat, Nnmt, Myc, Nr4a2, Nrg4, Nrros, Ntrk2, Nudt11, Nxpe5, Opn3, Or13a27, Or14j4, Or4a79, Or4c104, Or5w22, Or8k20,
Orm1, Pank3, Pck1, Pcx, Pde3b, Pgd, Phka2, Phxr4, Pira2, Pirb, Pld4, Plin1, Pnpla3, Podn, Pof1b, Pola1, Rbp4, Rbp7, Postn, Pparg, Ppm1m, Ppp2r1b, Prkar2b, Prkd1, Prkra,
Prlr, Proca1, Prr5l, Psat1, Ptges, Ptk2b, Pygb, Pygl, Rab34, Ralgapa2, Rarres2, Rasd1, Rbm47, Rcbtb2, Rdh1, Rdh9, Retn, Rgs2, Rgs7, Rnf125, Rnf24, Sack1b, Scarna13, Sctr, Serpina3b,
Serpina3c, Serpina3n, Serpinb7, Sestd1, Sfrp2, Sfxn1, Sgpl1, Sh2b2, Siglec1, Sik2, Slc16a7, Slc1a3, Slc1a5, Slc22a3, Slc24a3, Slc25a1, Slc25a10, Gda, Slc2a13, Slc36a2, Slc44a3, Slfn1, Smoc1, Snap25, Sncg,
Snora16a, Snora3, Snora31, Snora44, Snora69, Snora70, Snora73a, Snora73b, Snora74a, Snord104, Snord116, Snord35b, Snord38a, Snord73b, Sntb1, Socs1, Sp140l2, Spata22, Spg21, Spi1, Sprr1a, Sprr2a1, Sprr2a2, Sprr4, St6galnac5,
Steap4, Strip2, Sucnr1, Svep1, Sycp3, Syne2, Tasl2, Tbx5, Tenm4, Tent5a, Thrsp, Tkt, Tlcd1, Tlr7, Tlr8, Tmeff1, Tmem106a, Tmem120a, Tmem45b, Tnfaip8, Lcp1, Trarg1, Trf, Trhde, Tshr,
Tspan12, Tspo, Twist1, Tyrobp, Tyw2, Uck1, Ucp1, Ugt1a10, Unc93a2, Unc93b1, Vnn3, Vsig4, Wdr93, Wfdc17, Xlr, Ywhab, Zfp185

Study: GSE55272
